Gene set: LJP005 SKBR3 24H-dasatinib-1.11
Species: Homo sapiens
Database: Enrichr library LINCS L1000 Chem Pert
Set type: genes differentially expressed after treatment with a drug or compound
Resource: https://clue.io/

Up-regulated or higher (41):
- KRT14 (keratin 14)
- CPA3 (carboxypeptidase A3)
- PEG10 (paternally expressed 10)
- PTGDS (prostaglandin D2 synthase)
- IGKC (immunoglobulin kappa constant)
- TCN1 (transcobalamin 1)
- CXCL12 (C-X-C motif chemokine ligand 12)
- KRT19 (keratin 19)
- SLPI (secretory leukocyte peptidase inhibitor)
- COL1A2 (collagen type I alpha 2 chain)
- NEFL (neurofilament light chain)
- CHGB (chromogranin B)
- EGFL6 (EGF like domain multiple 6)
- RGS2 (regulator of G protein signaling 2)
- REEP1 (receptor accessory protein 1)
- ZIC1 (Zic family zinc finger 1)
- WIF1 (Wnt inhibitory factor 1)
- P4HB (prolyl 4-hydroxylase subunit beta)
- CADM1 (cell adhesion molecule 1)
- C1S (complement C1s)
- SRGN (serglycin)
- SCD (stearoyl-CoA desaturase)
- GPM6B (glycoprotein M6B)
- SERPING1 (serpin family G member 1)
- COL6A2 (collagen type VI alpha 2 chain)
- S100P (S100 calcium binding protein P)
- ENPP2 (ectonucleotide pyrophosphatase/phosphodiesterase 2)
- IFITM1 (interferon induced transmembrane protein 1)
- TRIM29 (tripartite motif containing 29)
- SLC26A2 (solute carrier family 26 member 2)
- PTCH1 (patched 1)
- MAN1A1 (mannosidase alpha class 1A member 1)
- MLPH (melanophilin)
- PERP (p53 apoptosis effector related to PMP22)
- MARCKS (myristoylated alanine rich protein kinase C substrate)
- FBXO11 (F-box protein 11)
- AQP3 (aquaporin 3 (Gill blood group))
- SERHL2 (serine hydrolase like 2)
- FXYD3 (FXYD domain containing ion transport regulator 3)
- XBP1 (X-box binding protein 1)
- MTARC1 (mitochondrial amidoxime reducing component 1)

Down-regulated or lower (44):
AMIGO2, FHL2, PEA15, THBS2, EFEMP1, ATF3, TAGLN, SOX4, HDAC9, HSPB1, PLN, G3BP1, IGFBP3, KYNU, CCN1, SPP1, CXCL8, TUBA1A, GLIPR1, THBS1, SLC43A3, GPRC5A, CCL2, ID3, SERPINE1,
RAB31, SERPINE2, ZBTB16, TNFRSF12A, FILIP1L, TGFBI, TPM2, CDKN1A, NT5E, F2RL1, AGT, JADE2, CCL20, TPM1, DHRS3, FN1, EGR2, EIF5A, PAK1
